Organism: Homo sapiens
Source: Enrichr library LINCS L1000 Chem Pert
Set type: genes differentially expressed after treatment with a drug or compound
Resource: https://clue.io/

Up-regulated or higher (20):
- CDK10 (cyclin dependent kinase 10)
- DLGAP4 (DLG associated protein 4)
- EXT1 (exostosin glycosyltransferase 1)
- GAS2 (growth arrest specific 2)
- ITSN2 (intersectin 2)
- MEAK7 (MTOR associated protein MEAK7)
- MLEC (malectin)
- MYO1F (myosin IF)
- NCKAP1 (NCK associated protein 1)
- NPHS1 (NPHS1 adhesion molecule, nephrin)
- NTS (neurotensin)
- PCBD1 (pterin-4 alpha-carbinolamine dehydratase 1)
- PHKA1 (phosphorylase kinase regulatory subunit alpha 1)
- PKLR (pyruvate kinase L/R)
- REEP4 (receptor accessory protein 4)
- TCF3 (transcription factor 3)
- ULK2 (unc-51 like autophagy activating kinase 2)
- WASF3 (WASP family member 3)
- WNT7A (Wnt family member 7A)
- WSB2 (WD repeat and SOCS box containing 2)

Down-regulated or lower (23):
ATP6V0C C6orf62 ASMTL-AS1 NALF2 NOP14-AS1 CDC14B GATA3 KPLCE CPNE6 NPRL3 ADM EHMT1 CHI3L1 H2AC11 CCL5 ABCA5 CHKA APOC4 ABCA6 TMEM230 PNLIPRP2 DLK2 CDH2

Gene set: CPC013 ASC 24H-BRD-K18364651-10.0
